Organism: Homo sapiens
Source: Enrichr library LINCS L1000 Chem Pert
Set type: genes differentially expressed after treatment with a drug or compound
Resource: https://clue.io/

Up-regulated or higher (39):
- GJB5 (gap junction protein beta 5)
- CCN2 (cellular communication network factor 2)
- ARL4D (ARF like GTPase 4D)
- CAPRIN2 (caprin family member 2)
- CD84 (CD84 molecule)
- AKR1C1 (aldo-keto reductase family 1 member C1)
- CACNB2 (calcium voltage-gated channel auxiliary subunit beta 2)
- ATXN7L1 (ataxin 7 like 1)
- CIB2 (calcium and integrin binding family member 2)
- SOX11 (SRY-box transcription factor 11)
- PIK3R4 (phosphoinositide-3-kinase regulatory subunit 4)
- SBSPON (somatomedin B and thrombospondin type 1 domain containing)
- PAK4 (p21 (RAC1) activated kinase 4)
- CMPK1 (cytidine/uridine monophosphate kinase 1)
- EIF1AX (eukaryotic translation initiation factor 1A X-linked)
- DLEC1 (DLEC1 cilia and flagella associated protein)
- DUSP1 (dual specificity phosphatase 1)
- EHD1 (EH domain containing 1)
- CDHR1 (cadherin related family member 1)
- ATN1 (atrophin 1)
- DR1 (down-regulator of transcription 1)
- ASAP3 (ArfGAP with SH3 domain, ankyrin repeat and PH domain 3)
- F11R (F11 receptor)
- MBOAT7 (membrane bound acylglycerophosphatidylinositol O-acyltransferase MBOAT7)
- BNIP3L (BCL2 interacting protein 3 like)
- CHRNG (cholinergic receptor nicotinic gamma subunit)
- CCL18 (C-C motif chemokine ligand 18)
- PIN1 (peptidylprolyl cis/trans isomerase, NIMA-interacting 1)
- CPNE3 (copine 3)
- CENPM (centromere protein M)
- CRHR1 (corticotropin releasing hormone receptor 1)
- DHRS12 (dehydrogenase/reductase 12)
- LINC00588 (long independently transcribed non-coding RNA 588)
- COPE (coat protein complex I subunit epsilon)
- ARMH3 (armadillo like helical domain containing 3)
- HADH (hydroxyacyl-CoA dehydrogenase)
- CBX8 (chromobox 8)
- ETS2 (ETS proto-oncogene 2, transcription factor)
- AMZ2 (archaelysin family metallopeptidase 2)

Down-regulated or lower (47):
- ACLY (ATP citrate lyase)
- ACTL7A (actin like 7A)
- ADCYAP1 (adenylate cyclase activating polypeptide 1)
- ATOSB (atos homolog B)
- ATP6V0A1 (ATPase H+ transporting V0 subunit a1)
- BNIP3 (BCL2 interacting protein 3)
- CAPN10 (calpain 10)
- CDK10 (cyclin dependent kinase 10)
- CEP104 (centrosomal protein 104)
- CLCNKB (chloride voltage-gated channel Kb)
- COCH (cochlin)
- COPS7B (COP9 signalosome subunit 7B)
- CXCR5 (C-X-C motif chemokine receptor 5)
- DTNA (dystrobrevin alpha)
- ECEL1 (endothelin converting enzyme like 1)
- HAVCR1 (hepatitis A virus cellular receptor 1)
- HUNK (hormonally up-regulated Neu-associated kinase)
- KNG1 (kininogen 1)
- LAMP2 (lysosome associated membrane protein 2)
- LMO4 (LIM domain only 4)
- MAP2K2 (mitogen-activated protein kinase kinase 2)
- MEIS3P1 (Meis homeobox 3 pseudogene 1)
- MT1G (metallothionein 1G)
- MTMR7 (myotubularin related protein 7)
- NBR1 (NBR1 autophagy cargo receptor)
- NCR3 (natural cytotoxicity triggering receptor 3)
- NPAS2 (neuronal PAS domain protein 2)
- NPM1 (nucleophosmin 1)
- NR0B2 (nuclear receptor subfamily 0 group B member 2)
- OASL (2'-5'-oligoadenylate synthetase like)
- PATJ (PATJ crumbs cell polarity complex component)
- PDGFRL (platelet derived growth factor receptor like)
- PPFIBP2 (PPFIB scaffold protein 2)
- PPIA (peptidylprolyl isomerase A)
- PPP6R1 (protein phosphatase 6 regulatory subunit 1)
- PTGES (prostaglandin E synthase)
- RPAIN (RPA interacting protein)
- SHTN1 (shootin 1)
- SLC25A13 (solute carrier family 25 member 13)
- SMARCA5 (SNF2 related chromatin remodeling ATPase 5)
- TM4SF1 (transmembrane 4 L six family member 1)
- TMEM50A (transmembrane protein 50A)
- TRPM3 (transient receptor potential cation channel subfamily M member 3)
- TXNRD1 (thioredoxin reductase 1)
- WFDC8 (WAP four-disulfide core domain 8)
- XPNPEP1 (X-prolyl aminopeptidase 1)
- ZWINT (ZW10 interacting kinetochore protein)

Gene set: CPD003 PC3 6H-carvedilol-10.0
